GEMIN8
Homo sapiens, CM4AI KOLF21J CRISPRi Gene Perturbation Atlas, Harmonizome

Up-regulated genes (310):
TRPC5, NHERF2, ANKRD45, CTDP1, CPNE4, SLC39A13, REM2, TRPM8, CLRN2, CMPK2, CAPN9, PRODH, TMEM156, ULK1, KMO, PRDM5, ATP10A, SMOC1, UGT1A8, GPR179, DENND1C, EMP3, OCA2, CRELD1, PPP1R9B,
SLC66A1, PDZK1, KRABD2, MUSTN1, TMEM234, PRR19, POLR2J2, SLC35A2, CFAP276, CYP2B6, C1QTNF7, CDH18, MC1R, NGEF, CHCT1, EFCAB10, SULF1, TOR4A, UBE2D2, ANAPC4, MT1F, RUFY4, KLHL32, RASSF5, STBD1,
C1orf105, SLCO4A1, TNFRSF13C, GNRH1, OTOA, PSD, NECAP1, CYP2A13, FGD6, LRIG3, RNF123, DHX15, SLC7A13, MBNL1, SYDE1, PRIMA1, CACNG3, HBEGF, ACTG2, METTL24, LONRF3, SYNDIG1L, C1QTNF12, NOTO, AKAP8L,
HGF, BMI1, PDZD7, HNF1B, MEIS2, DDX60, IQSEC3, GOLPH3, PCDHGB1, GEM, SDR42E1, KCNN3, MYLK4, RNF128, NRSN2, CARMIL2, ADAM11, APC2, GTF2H5, CASZ1, PACRG, GRIN3A, GOLGA6L10, GET4, USH1C,
ZNF416, GARIN2, IFT70B, SGCD, AQP7, SLC2A5, ICAM5, WNT5B, DISP2, FICD, RPS6KA4, ZGLP1, TMEM269, STAR, PTPRS, TRAM1L1, FAM13C, CPQ, ADAMTS18, MAP2, MAPKAPK2, TROAP, LIMCH1, ALYREF, SMIM5,
SAMD11, RASA4B, AMER2, PPIG, CHL1, LGALS9, SLC4A9, GTF2A1L, NUDT4B, THEMIS2, ORAI3, HRK, ATG9A, VSTM2B, TEX52, TMUB2, MGAT4A, ANGPTL8, SYK, TIGD5, SMUG1, TPD52L2, NEK11, PADI4, PPP1R3F,
SUCO, IGFBP6, HAO2, SIX5, IFIT2, TRIM68, CHRNB1, ETAA1, LHX1, HSH2D, AMN, ARMC6, SGK2, MARCHF8, DNAI3, HRH3, FBXL16, POLM, CDHR2, PCDHGA2, CRYBG2, CLDN15, PLEKHG7, TNFRSF6B, BIK,
LDAF1, PPM1J, MGAT1, CLDND2, ARC, PDP1, ZCWPW1, ABI3, ADAM32, LRRC17, EYS, GLIPR1L2, LMTK1, AHRR, ABI3BP, LPCAT1, MSH4, PLLP, BET1L, CYTH2, IFI6, ENPP3, ZXDB, SPRR2F, ZCCHC18,
PLAAT4, ZSCAN25, TAC4, GLRA1, FSD2, MRAP, BBS9, PCDHB3, TEX29, SLC8A2, WDR27, LRRC7, RBKS, PLXNA4, NKX3-1, NUDT19, CPZ, KLF11, TRIM38, CCDC15, CHP2, IZUMO3, SLC67A1, NDNF, APOBEC3F,
WASHC1, FAM43A, PI15, LRRC4C, AGK, SLC26A7, SLIT1, TRMT2A, SPMIP2, GABRG1, ZNF182, BANK1, THSD1, PARP2, RAPGEF6, NEURL1, CNBD2, LTB4R, GTSF1, CNTNAP3C, BCL2L11, RAB36, MPZL2, LONRF2, ZNF597,
CYB5D1, CSGALNACT1, AKR1C1, BMP8A, FOSL1, SH2D6, CXCL5, BLMH, PLXDC1, ABCB5, RRH, ABCA9, GABRE, FERMT3, TAFA1, LYSMD1, NBPF9, DGAT2, CCDC17, H3-5, LOC122539214, EHF, ZNF496, SULT1A3, ZNF181,
PVALEF, TMIGD2, CLPSL2, TM4SF18, APOL2, MECR, GJA4, KIF12, SLC30A3, SPDYE3, IRF5, APOBEC3G, CDHR1, MYOT, KCTD18, KCNG1, DDB2, CCDC60, CDK5RAP1, MUC16, SPRED3, SPOPL, AKR1E2, KLRD1, CSMD3,
POPDC1, PPP1R14C, PYROXD2, MLANA, LTB4R2, TMEM253, DCHS2, BHLHA9, MICA, OPN1SW
